Organism: Homo sapiens
Source: Harmonizome dataset LINCS L1000 CMAP CRISPR Knockout Consensus Signatures
Set type: gene perturbation
Association: gene-gene associations by differential expression of gene A following perturbation of gene B
Measurement: gene expression by L1000 assay

Increased expression (250):
TGFBI, SIRT3, SLC38A1, STC2, CADM1, RTN2, CHAC1, STXBP2, KRT18, ASS1, HSPB8, G0S2, ASNS, HSPA1A, PTP4A3, IGF2BP3, FN1, MFAP4, PAFAH1B1, FZD2, COL4A5, IL1R1, ARG2, PGGHG, SLC7A11,
CYP4B1, CPE, HERPUD1, CHKB, PDGFC, MMP2, CX3CR1, MAN2A1, NIBAN1, ARHGAP29, VWF, STK39, IL32, CNTN1, HSPA6, GNG11, CHN1, S100A11, EGFL6, NIT1, AKR1C2, ANKRD11, LYPD1, TGM2, LPCAT1,
C1QA, PTN, NFATC3, KDM5D, S100A10, ABCC3, F13A1, TNNC2, SFTPC, TRIB3, AKR1C1, SPON2, SPINK1, ATP2A2, EFR3A, SLC27A3, TENT4A, CKM, BMP2, MBOAT7, NCKAP1, RIN2, CRYBG3, TNNC1, GNLY,
BRD4, TAX1BP3, FAM110B, STAT6, FBLN1, HMOX1, PLEKHA5, MXRA5, MICAL2, DENND1B, PTK2, MET, TIMP1, AGRN, SPATA20, EGR2, CPD, TFPI2, CLCN4, AMOTL2, THBS4, TNNI2, LGALS3, TGFB3, CFD,
TGFB1, SPATS2L, BCAT2, CTTN, PPP1R3C, COL16A1, PLAAT3, TLN1, MYL1, SDC4, MT1X, ATP1B1, PDE4A, MXRA7, MYL2, VASH1, RGCC, GSTM3, H2BC12, GPC3, APOD, EIF1AY, AGR2, SFTPA2, SHC1,
CERK, GAB2, CCL2, CFB, MTCL1, WARS1, ARHGEF12, ELN, FLNC, TNNT1, PRDX2, NXN, FOXF1, MT1E, SFTPB, SEPTIN10, LSM5, PDLIM1, NKX2-1, CLU, ID2, SLC24A3, CTSC, CBX6, ALOX15B,
TRIO, FRY, ANXA5, SPP1, COL5A2, EPHX1, ZFP36L1, CRISPLD2, CACNA1A, PPFIA1, ADO, TUBA4A, TGFBR2, DKK1, FRZB, DAAM2, ENPP2, CPB1, TTN, S100A2, ANGPTL4, TLE1, ANOS1, CSF1R, SLC30A1,
DDAH1, LIMCH1, FMOD, TNFRSF21, SERPINA1, SERPINH1, NEFH, KLF13, MYRF, FGFR1, IL10RA, PPP1R13B, PLD3, AMIGO2, SCGB1A1, WASHC5, VAMP1, FOXF2, USP47, TNS1, TYMP, NDRG1, RHOBTB3, KLHL41, MT1F,
MIR22HG, YTHDF1, FBXO21, SLC6A8, GNAS, SHMT2, COL4A2, REG1A, PGC, MYL11, SLIT2, ABHD4, PTPRE, HMGN3, ENO3, PLXNA1, IL6, MAGEB2, ACTA1, ANXA9, ELF4, ADIPOR2, PPP1R1A, KMT5B, IGF2R,
SMARCC2, WLS, ABCC10, CARD10, DHRS2, EPB41L3, EIF5B, LY6E, ANXA2, MFAP2, SLC2A6, SST, LOXL2, ADGRL2, OSBPL2, QSOX1, TNS3, ATP1A2, SKIC2, DIDO1, COL4A6, CSRP1, STC1, C1QB, CTDSP2

Decreased expression (250):
MAP7, S100A7, CXCL12, TFF1, S100A8, LTF, RARRES1, LGALS13, S100A9, SLC1A1, MYB, BCL2A1, PROM1, S100P, FXYD3, TCN1, PCK1, PITX3, SERPINB5, CLDN8, SELL, ADH1C, METRN, LXN, RAD23B,
CD59, IMPDH2, BAMBI, WDR7, PTPRZ1, SLC5A6, MREG, PRG2, SLC26A2, CD200, SLC4A4, GABRP, FCGBP, SLC39A14, F12, SFRP4, PTP4A1, MARCKS, TMEM38B, PI3, SERPINB4, SERPINE2, GPA33, NRN1, ZIC1,
CDH1, PLPBP, MAL, PRTN3, MMP8, SDC1, DNAJC7, BCL11A, TFDP1, XPO7, EAF2, KCNN4, ZDHHC6, OLFM4, TMEM158, DEPTOR, GYPC, SFRP1, SORBS2, GUCY2C, IKBKE, SCGB2A1, VNN1, SERPINB3, RNF144A,
KRCC1, NT5E, ERLIN2, MPO, PADI2, AKT3, MED22, B4GALT6, GPM6A, ADD3, DET1, ARG1, CDC20, TARBP1, SMAD2, PRPF19, TRAPPC3, KIFAP3, SLC44A4, UGT2B28, DHTKD1, NTS, ARMCX1, GAS1, ANXA6,
IL15, PRKCQ, B3GNT2, SRPX, LCN2, MFAP5, KLHDC8A, CEACAM1, CSGALNACT1, PODXL, PJA2, DDX11, ITGA4, SMC1A, PLSCR4, BTK, CNR1, ARHGAP15, RBBP4, ARHGEF9, TNFAIP3, CAMLG, AOX1, ADAMDEC1, CYP4A11,
TYRP1, VIM, PHACTR1, CTSS, CEACAM8, ESRP1, S100A12, PIP5K1B, TMEM255A, AMD1, CD177, CTSD, CCNG1, HTRA1, PLAT, MBOAT2, H1-10, BMP7, CD69, TRIM14, DHFR, PLP1, NME4, CCNA2, CCDC47,
TRIB2, HNRNPAB, CD300A, FHIT, CCL15, HPGDS, FABP7, ERAP2, SAT1, CHPT1, ELANE, BAALC, STOM, FAM30A, CLCA1, TUBD1, FABP1, PBK, RNF138, CLDN4, PREPL, SELENOT, PRPF4, TOX3, FAR2,
PRKACB, SNCA, ALCAM, DDR2, A1CF, EIF3I, NR2F2, FOS, ICAM2, PEX3, DCXR, DCHS1, PDIA3, RAB27A, AGTR1, RMND1, IFRD2, COLEC11, PRMT1, CALML5, CKS2, CYP4F3, PTTG1, CBR3, MAB21L2,
ROPN1B, GCH1, HSD17B6, DNASE1L3, FCN1, DLK1, GLOD4, FMO5, DLEU1, TENT5C, CD38, FAM171A1, PADI4, NXT1, CLEC11A, CNOT7, KLK10, RPL13, TMED9, TNFRSF17, ZG16, ZNF274, ABLIM1, KLF2, RRAGD,
PSD3, MTHFD1, ESR1, ANKRD6, CRHBP, PRR7, ST3GAL4, CARMIL1, ABCG2, NR3C2, SORL1, KLK6, TMEM47, PCYOX1L, TDP1, SLC15A2, KYNU, MIA, DIRAS3, PRC1, NCAPG2, BPI, LONP2, GHR, EIF5A

Gene set: GPR171
G protein-coupled receptor 171 (NCBI Entrez Gene Database, 29909)
Link: https://ncbi.nlm.nih.gov/gene/29909
